Finasteride_NCI-H2122
Homo sapiens, Harmonizome dataset Tahoe Therapeutics Tahoe 100M Perturbation Atlas

Finasteride perturbation in NCI-H2122 cell line (Tahoe Therapeutics)

Set type: drug perturbation
Association: gene-drug perturbation associations by differential expression of gene following drug perturbation
Measurement: gene expression by RNA-seq

Increased expression (100):
NKD1 PDE10A HSP90AA1 CYP24A1 FTH1 DSCAM RICTOR ROBO1 RPL23 B2M KMT2C AKAP13 ARHGEF12 KRT17 RABGAP1 PPP2R2A FMN1 DDX5 BIRC6 MAP4K3 MARCHF6 SEMA3A ROBO2 RPS24 BHLHE40
PUM1 EGFR NAV2 PPFIBP1 YWHAE GNAS POTEF WDFY2 MDM2 DSPP STK24 ARB2A TNKS RPS6 KDM6A WDR43 EIF1 TTC17 TXNRD1 TOP1 LMO7 ADAM17 ANKRD11 TPM3 HSPH1
HSP90AB1 ASH1L BTG1 EIF3A TENT5A HIF1A MAP4K5 KANSL1 H3-3B CTNNA1 CAP1 CBFB CCNL1 ZCCHC7 SP100 ITPR2 MACF1 MRTFA USP9X SRRM2 NCOR1 TRA2A ZC3HAV1 KYNU RPL12
MYO5B PIAS1 CSNK1A1 RPL37A RPL31 FOXO3 ATP2A2 LUC7L3 SOS1 SPATS2L IPO7 PICALM CDK6 UBR4 GPRC5A RALGAPA2 NCOA3 ARID4B CNOT2 GSK3B RPTOR HNRNPU YWHAB ZMYM2 CFLAR

Decreased expression (100):
ATP2C2, PDE4D, SAMD4A, MYO1E, AGAP1, FN1, PLOD2, CEMIP, IGFBP3, GBE1, INTS6, ADAMTS6, ADGRB3, SLC24A3, AHNAK, PITPNC1, MAML2, GLS2, SEMA3C, MMP1, GRB10, LAMC2, BRIP1, MT2A, ATOSA,
GPC6, NEDD4L, PARD3, GLIS3, ABI3BP, RBM47, SIPA1L1, SHB, IGF2, FTL, MAML3, ABCG1, APBB2, ERO1A, LIMCH1, PLAUR, DOCK5, SERPINA1, EXT1, FNDC3B, ASAP1, HSPA5, SLC5A3, PDIA3, BACE2,
HMGA2, FBF1, MGAT5, ARHGAP5, ITGB1, KDM4C, FBXO11, COL6A3, SMAD3, RORA, IMMP2L, FRMD5, MMAB, DENND4A, CD44, FMNL2, NALF1, DLC1, RAB1A, SLC39A11, SIPA1L3, PARP14, MAST4, BRWD1, ABHD17C,
ZSWIM6, NAMPT, FNIP1, MXD1, BAIAP2L1, ANKIB1, PRKCA, MBNL1, EFNA5, ATP13A3, LMNA, MAP4K4, CBFA2T2, CALM1, SEMA5A, SLC38A1, RBMS3, CD109, LOXL2, ASPH, LRRFIP1, SEPTIN2, CCND1, LPP, ARHGAP32
